Organism: Homo sapiens
Source: BioGRID ORCS
Library: Toronto Knockout version 3 (TKOv3) (CRISPRn, knockout, Cas9)
Format: Pool, negative selection
Genes scored: 18053
Analysis: BAGEL
Study: Feng X (2022), PMID 35559673

Hits (1966):
POLR2L, POLR3H, LRR1, BUB3, HSPA5, RPL14, RNMT, RRM1, CDK1, RPS11, WDR1, DDX46, PCNA, INTS11, TRAIP, FTSJ3, EIF3D, HSPA9, TPT1, RPL4, TXNL4A, DHX15, RAN, PSMC6, NUP85,
RRP9, CDCA8, ELP5, SRP14, POLR1B, LSM2, PSMA6, SF3B1, CCT3, RTCB, DDX11, XPO1, IMP3, RAD51D, WDR33, RPSA, SUPT6H, EIF3F, SF3A3, NAA25, DAP3, RCL1, NUP50, PSMB7, DDX51,
ALG2, NGDN, CDC123, RPL10A, TUBB, RPL12, UTP4, RPS2, NSMCE3, SF3B3, HNRNPK, GPN3, SNW1, NUDC, MRPL57, SS18L2, HYPK, SF3B4, PRPF38A, RPL8, EIF3A, NAA50, VARS1, EXOSC4, SDE2,
DBR1, MRPL53, RPS5, DOLK, PPP4C, ATP2A2, MARS2, GEMIN7, PRPF38B, MPHOSPH10, CCT6A, PSMA3, DDX55, TUBGCP4, LONP1, EIF3E, HNRNPU, ATP5F1B, PES1, GPN1, RPL11, RACK1, UTP20, ATP5F1A, RPP21,
FAAP100, ZNF407, WDR5, DHX9, CCT2, NLE1, GRPEL1, PSMA4, PLK1, EEF1G, PTPN23, CDK7, PSMD14, PRMT5, OIP5, RPLP0, NOP58, DDX49, PDAP1, DHX37, TBCA, ATP6V0C, NAA20, MRPS11, CENPW,
TRAPPC1, RBM17, NUP93, IBA57, EXOSC7, VARS2, WDR82, NOP16, NVL, PCBP1, COX5A, AFG2B, SARS1, NUP133, PSMB2, EXOSC8, CSE1L, MRPS14, PSMB4, CFAP298, SART3, MTOR, NUDT21, URB1, DRD5,
STAG2, HINFP, SMC3, ALG1, ELOB, RPS3, ATP5PO, PSMB5, RACGAP1, PRPF3, RUVBL1, RABGGTB, ALG13, GNL3, ACTR1A, PPP1R12A, MED14, PPP1CB, RAD51, MED11, RPL18, CDCA5, SNRPD1, CENATAC, EIF3I,
UBA3, SKA2, ACTR10, RARS2, MTG2, SRSF1, PTPA, CDIPT, PELP1, CNOT3, TRIM37, MRPL15, YARS1, SRP19, SBDS, POLR2C, RAD9A, PSMD4, CENPI, RPL3, COPA, WDR77, DDX21, NXT1, SNRPA1,
RPL38, SSU72, TLK2, VPS28, GPN2, CCNH, AQR, MRPL28, PSMA7, PSMG3, TCP1, RPP25L, DNAJA3, HEATR1, ALDOA, NOL6, CEBPZ, CIAO2B, QRSL1, RNGTT, AURKAIP1, NXF1, SRBD1, IARS1, POLD3,
DKC1, RFC5, TICRR, NHP2, GLE1, SYMPK, IMP4, OGT, ILF2, EIF2B5, NAA10, PRPF8, INTS9, RPS19BP1, POP7, SMU1, EIF3B, DDOST, KPNB1, GLRX5, CDC16, THOC3, DHDDS, HEMK2, POLR1A,
NUP205, SACM1L, TSR1, RMP24, TUT1, LAS1L, TIMELESS, MASTL, POLR2D, SKA3, GTF2A2, PSMD2, DUT, PSMA5, GEMIN8, KIF23, PARS2, PDCD11, EFL1, CPSF4, MCM5, SPOUT1, ETF1, DSCC1, CSTF1,
ZNHIT2, RPS9, POLE2, NARS1, STRAP, POLG2, RANGAP1, WEE1, PPP6C, CDC5L, RTEL1, YTHDC1, THOC7, KTI12, HAUS3, TFAM, NEDD1, ELP6, GINS2, CINP, DDX59, MRPL44, SSRP1, XRCC5, SMC4,
EFTUD2, ANAPC2, MOCS3, ELL, NOC4L, TRMT112, MIPEP, MRPS34, THAP1, FCGR1A, LMNB1, NUFIP1, EIF2B1, DHX33, HYOU1, WAPL, ANAPC4, DCTN5, PHB2, PALB2, WDR74, NDUFB10, PDRG1, NOB1, HUS1,
LARS2, GEMIN5, RPL30, TACC3, UBE2T, COPS5, POLR3K, DDX23, CDC73, POLR2F, IPO13, ACTR2, DIS3, TEFM, WDR18, RPAP1, TSFM, UBE2I, ERH, CENPT, EIF2S1, TOP2A, HDAC3, RPA1, WDR43,
ALYREF, QARS1, POP5, COPB2, DHPS, EIF4E, CDK12, DDX19A, MRPL35, PDPK1, RRM2, CCT7, GUK1, NUP58, TFB2M, TWNK, EIF4A3, RFC4, PTPMT1, MYC, POLR2H, POLR3B, KARS1, RPP38, NDOR1,
RAD21, KIN, MRM2, CDC23, PSMA2, WDR46, RAD51B, MCM3AP, CCT4, ORC6, PSMB1, POLR2G, ARL2, CUL1, LCN8, TMEM258, CDC20, RPL18A, SF3A2, ACTR3, FBL, TARDBP, PMPCA, MRPL38, TSEN2,
CPSF1, ISG20L2, NEDD8, PAFAH1B1, DAD1, MTREX, NUS1, UTP15, HIRA, RBM25, ZNF574, RPL27A, RPS18, DDX3X, RPS23, PPP1R15B, UBE2M, BRF1, SAP18, RAE1, SEPSECS, FARS2, PSMD7, MCM2, NUTF2,
MST1, ABCE1, EIF3J, RTF1, WDR25, SLC35B1, RPS15A, MFAP1, NOP9, RPS14, GGPS1, NOP2, SUPT16H, ATP6V1A, RRN3, PCID2, SYS1, DOHH, MRPL14, GTF3C3, SOD1, RPL23, NUF2, LSM6, NCAPG2,
NAA38, FXN, MRPS6, PSMC5, FARSA, TEX10, RNF168, HSPA14, CDT1, TONSL, PSMD11, NCBP2, UTP11, SNRPD2, VCP, RAD1, PSMC2, CDK9, SAE1, PCF11, LAGE3, ENO1, UPF2, NAE1, CWC22,
CHORDC1, ZWILCH, ARX, EIF4A1, NOL10, MTPAP, MRPS24, AARS1, MRPL33, TPX2, TIPRL, SETD1A, SEC61A1, TEKT4, RPL31, MRPS18C, RBBP4, MRPL41, RPP30, TUBGCP5, CCT8, RRS1, ZZZ3, URB2, CDK11A,
CDC6, COPS6, HAUS1, PPIL4, DYNLRB1, FBXO5, PSMC1, COPB1, ESPL1, KIF18A, RFC3, SF1, TRIT1, FARSB, METTL3, POLR2E, CTU2, FANCA, MRPL11, CPSF2, CTPS1, EIF3G, COPS3, TINF2, PHAX,
TRAPPC4, PSMG4, RPL7, LAMTOR5, RPP14, BUD23, HAUS6, KRR1, CIAO1, RPL28, CACTIN, RNF40, GET1, MAK16, KNTC1, ZNF207, TRMT61A, GTPBP4, SNRNP200, EEF1A1, TRNAU1AP, ACTL6A, HSD17B10, PPP1R11, BOP1,
UQCRH, NSF, MMS22L, AIFM1, NUP214, COA6, EFNA3, WDR75, COX7C, PWP2, PLK4, SRSF11, DDX10, NRF1, PKMYT1, SKA1, FANCF, ELP4, HSCB, NONO, WDR24, AURKB, HNRNPL, CUL2, MRPL13,
NDC80, EXOSC2, TAF13, GTF2B, TARS2, UTP23, TIMM10, DYNC1I2, CHCHD4, SLC7A6OS, FANCD2, RUVBL2, RPLP2, CTDNEP1, RPS13, ZCCHC9, GTPBP8, POLE, SLBP, INTS6, CCNA2, XPO5, RFC2, VPS72, SNRNP27,
MRPS23, PTCD3, RAD17, PREB, KIF11, CENPM, DNAJC17, TIMM44, PRMT1, SUPT20H, MRPL21, PSMA1, RMP64, TBP, UQCRFS1, ZBTB11, RPL35, UQCC2, RPS19, METTL1, CCT5, PSMC3, EIF5B, TRMT5, SMG7,
GINS3, GPKOW, MIS18BP1, HARS2, MRPS18B, RPL10, DDB1, TAF3, SURF2, PLRG1, NAA30, ATP5F1D, NOL9, PRPF19, CDC7, PPP2R3C, CPSF3, CPOX, EEF2, PRORP, SNUPN, BUB1B, CMPK1, WDR12, EEFSEC,
SMG5, SEM1, C1QBP, CIAO3, ROMO1, POLR3C, RPS25, ABT1, ANKLE2, SPDL1, RPLP1, DDX54, CTC1, GFER, SF3B5, DPAGT1, NUP62, NUP153, RPRD2, RPL13A, GARS1, PLS3, HSP90AB1, HTATSF1, LCN10,
SRSF3, MARS1, PRPF40A, NUP98, SAMM50, CENPC, MECR, PSMD3, SETD1B, IQGAP3, CCNK, COX5B, CSNK2B, ANXA9, EXOSC3, HECTD1, CHERP, LSM7, INTS8, WBP11, RPL35A, MRPS16, EIF6, C9orf78, PFN1,
PRIM1, CYC1, CHTF8, KATNB1, RFT1, TOMM22, CENPN, XRCC2, TSR2, SDAD1, BUD31, RFWD3, DDX6, PELO, PSMB3, PSTK, EP400P1, PNN, NPAT, RBBP5, MAD2L2, POLR1C, ECD, CDC45, RRP1,
AP2S1, SMARCD1, ACTG1, EIF3M, PRUNE1, DDX39B, MNAT1, PUF60, CTNNBL1, CHMP5, ISCU, CHAF1B, PRPF4, KAT2A, MRPS35, DSN1, ATP6V0B, TEN1, DBF4, CTDSP2, RPL34, YBEY, EIF1AX, MRPL34, RPUSD4,
INTS15, NSUN4, NDUFA13, GPS1, SNRPB, RPF1, ATP5PB, NAA35, RPN1, FAU, RPA2, ATL2, EXOSC6, MEPCE, ZNF622, ELP3, MRPS31, CHD1, CHEK1, NIP7, RPF2, TYMS, RPS3A, GEMIN2, TTC27,
SEC16A, GATB, GMPPB, MTIF2, MRPS21, UBR5, RADX, RNF8, FURIN, LUC7L3, RIOK2, MRPL45, UBA52, NELFB, SF3B2, THOC2, GTF3C1, FDXR, INCENP, ASB6, FNTB, UROD, AK2, IPO7, SUPV3L1,
BRCA2, RBM39, CARD9, EXOSC5, TUFM, GTF2A1, SLC22A31, SRP68, CDCA3, RNPS1, NAA15, TPI1, GCSH, SUDS3, CUL3, UTP14A, ELP2, NDUFB7, INTS10, ARIH1, PFDN1, CCNC, DYNC1LI1, MDN1, MRPS2,
MED8, PGK1, SPCS2, COX11, GAPDH, GNL3L, HDAC8, DNLZ, BRIP1, DEPDC1, DDX52, DMAP1, NACA, EXOSC9, RPL5, MRPL22, BANF1, UTP3, USPL1, PRELID3B, CLNS1A, CKAP5, TANGO6, DYNC1H1, LSM3,
DRAP1, NUDT17, PPP1R8, ARCN1, XRN2, PSMG1, LIN52, FEN1, NCAPD2, SMARCA5, TUBGCP3, SHQ1, LTO1, NELFA, PABPN1, CTDP1, CCDC86, NCAPH, VMP1, EIF2B3, PSMD6, APOLD1, HUWE1, SUGT1, DLST,
UQCRC1, NUP43, CDC27, SRP9, YRDC, TSEN54, FMC1-LUC7L2, ERCC6L, MCM6, WDR4, SOD2, IGF1R, TRRAP, YY1, GTF3C5, DNAAF10, ZNF830, RXFP4, NDUFB9, MED30, THG1L, AAMP, POLRMT, PTTG1, SPC24,
CRCP, MTRFR, TIMM22, MED18, ORC1, ATP6V1D, NCSTN, PMPCB, RCC1L, BCAS2, PAXBP1, PNPT1, NAB2, RIOK1, SIGLEC6, PFDN2, ALG11, ENSA, XRCC6, RABGGTA, TRNT1, ENTR1, BARD1, LAMTOR4, PIP5K1A,
MRPL24, MBD3, ARF1, KMT5A, SNAPC3, RAD51C, EIF2S3, CTCF, GNL2, NUP155, DONSON, PRPF39, ICE2, CDC37, MCM4, NPLOC4, DCAF13, ISCA2, PTBP1, NUP88, ZBTB35, RNPC3, LARS1, NUBP1, CHCHD1,
TDG, KDM8, PSMD8, FBRS, AASDHPPT, ELP1, C8G, ERP29, POLR1H, ARF4, OPA1, HJV, MCM9, WARS2, NOC3L, TLN1, MOB4, TNPO1, GTF2E2, SLU7, MZT1, TBCB, PLA2G12A, AURKA, AHCTF1,
PIK3C3, DNTTIP2, BYSL, KIF22, GET3, TOP3A, TAF6, PCYT1B, ZPR1, ATP5PD, SNU13, CENPX, MLST8, NUDT4, DTL, MTRF1L, SMS, PLEKHD1, EXOSC10, THEM4, CENPO, MEX3A, RAD54L, ANAPC11, HAUS5,
GATC, LCN6, ILF3, RBX1, HEXIM1, EIF1AD, TEDC1, LRRC73, ATP6V1F, MRPL51, CFDP1, PRP4K, XPOT, HAUS4, SEC13, VBP1, NDUFAF3, MCMBP, DEXI, RICTOR, NDUFS2, AGO4, NCAPG, CARS2, FBXW5,
RPL36, SNAPC4, SGF29, TUBB4B, PSMD12, TPR, GSPT1, SAP30BP, RNASEK, ARRDC1, RBM22, DHX8, ERCC3, KHDC4, PSPC1, TUBGCP2, COPS8, ANAPC1, HNRNPF, MRPS30, CDK2AP1, UBA1, TRUB2, BANP, DPY30,
ATP6V1B2, GTF2H3, STAC3, DARS1, VPS13D, HELQ, NOP14, HENMT1, MAT2A, ITGB1, MALSU1, AMHR2, RPL13, INTS4, POLR3A, SBNO1, MRPS22, LTV1, EARS2, FCF1, KCNA3, UBR4, NSMCE2, PCBP2, TBCC,
OXA1L, PDK3, DNM1L, BAK1, ZNHIT3, TADA1, NFATC2IP, DIPK1B, VPS29, PCNP, DDX41, OTUD5, ERCC1, EIF4B, USP15, DNAJC9, LCN15, NUMA1, ZC3H11A, TBL3, MPRIP, TELO2, TADA2A, AFG2A, COX10,
MRPL17, NDUFAF1, STARD7, GCN1, UBQLN4, MED26, CDC40, MRPL47, PPP1R2, TOMM20, MED20, HNRNPH2, SRRM1, GALNT6, NUCLEOLIN, SRSF7, EIF2B4, VOPP1, COASY, TMEM203, ZFX, SLC25A3, ADPRS, ACOT9, BCCIP,
ECT2, RPL37A, UXT, CNPY2, ISCA1, SEH1L, TOP1, XRN1, UBA2, TMED2, JMJD8, RANBP2, TUBD1, DND1, NAA40, DHFR, EIF2S2, KCNT1, RBBP8, ALX3, CCDC12, TERF2, STAT5A, PDCL, EIF1,
VPS18, COG8, SPCS3, CFL1, FAM3C, OTP, GNB1L, CXXC1, LCN1, RPL15, NAPG, RPS16, TAGLN2, CORO1C, NDUFA11, HAPLN2, YJU2, TSLIG1, MTG1, RPS27, NOP56, IDH3A, ANKRD49, INHBE, USP10,
UTP6, COQ4, TRAPPC8, TXN, MED23, HNRNPH1, DYRK2, DDX18, MRPL2, DTYMK, CDC42, CHAF1A, POLR2B, BRCA1, TIMM13, DR1, INTS13, EWSR1, BZW1, SNRPD3, PGGT1B, SUPT5H, COX14, SETDB1, SNRNP35,
HAUS8, DARS2, YAE1, CENPA, NACC2, TAF7, UBE2K, RMI1, LSG1, MRPL27, NDUFB2, METTL16, BCS1L, TAF1A, TFB1M, CTRL, RHOT2, MRPS10, KDM2A, NMD3, PSMD13, TDP2, DDX56, TUBG1, MTFMT,
MUC1, MED17, RNF113A, RPS8, RBBP6, SRFBP1, ELAC2, SHLD2, MFN2, SUGP1, NFKBIE, DIDO1, ODR4, USP48, ORC3, SPC25, OSBPL9, TRMT6, POP1, ANAPC5, ZFR, CLIC3, ALS2CL, ABHD11, RPL19,
TBCE, SUPT4H1, MRPL48, LARP4, SMNDC1, POLG, UBE2S, LRPPRC, PAIP1, U2AF1, ATP6V1G1, CDK2, NUP210L, TAF10, RHNO1, IGBP1, PHF12, NDUFB4, MRPL37, SMC1A, P2RX1, SRRT, SPATA2L, TRIAP1, POLA2,
ATP5ME, EPRS1, MIOS, DDX27, DCTN2, RPL32, XTBD1, TRMT10C, ARPC4, GPR61, MRPL10, FAM106A, UBE2C, NRDE2, C1D, TUBE1, RBM48, SERPINB6, PRELID1, NFYC, MPHOSPH8, EIF4G1, ABCF1, GRSF1, NOC2L,
CIAPIN1, TMX2, SRP54, COPS2, SP1, GTF2F2, PISD, UAP1L1, TTC1, RTN3, COPS4, NOL11, DCTN6, LSM10, TSLIG3B, SMC5, CYP27B1, PI4KB, CTR9, NME6, WBP1, SPEN, TARS1, DPH3, ATP6V0D1,
SDHC, BRI3, CACNB3, NIPBL, TIMM23, HIP1R, RRP12, DDI2, ATR, BTAF1, MRPL50, CFAP20, EIF2B2, DGCR8, NSMCE1, DUSP12, TUSC2, MIS12, PET117, NDUFB8, COX15, RPA3, ORC2, ZC3H18, MED24,
AFG3L2, UNC45A, MRPL12, CFAP410, RBFA, RPL7A, SEPHS1, SCO2, NECTIN4, KCMF1, MED21, COA7, HMBS, BORA, HSF1, ZC3H8, CARS1, ZDHHC18, RBM10, DDX20, NARS2, BLM, RANBP1, SLC50A1, SLC35A1,
TGOLN2, NCBP1, YPEL5, PPP2R1A, LCNL1, KIF20A, WDR3, PRCC, POLR1E, LYRM4, YEATS4, TRAPPC3, SFR1, PAICS, HAGH, TBCD, GFI1B, PAQR4, EFNA4, SEMA3G, SEC63, DNAJC22, PSMB6, PWP1, ZNF655,
ATP5F1C, ZNF777, INO80, RABL6, BRD8, UIMC1, ARID2, MAD2L1, OXCT2, REST, RCC1, CLTC, IMPDH2, YTHDF2, RPS29, FANCG, PRLH, ATF7, TAF5L, SLITRK5, COA3, ZNF101, AIRIM, CENPH, RBMX,
FAIM2, SRPRB, MIS18A, RNF31, ZBTB17, MRPL42, SFSWAP, GTPBP10, PARL, NOLC1, TAF5, MRPL3, TTK, SLC25A33, MORN3, XAB2, URM1, SNX17, EED, OGDH, PARN, SF3A1, MRPL39, PPA1, PFDN6,
PEX39, TMEM210, RMI2, PDCD5, SGO1, MRRF, RTTN, RC3H1, ACTR8, SRPRA, USP39, BHLHA15, POLD2, C1orf54, LUZP4, OTOP1, VAC14, NOL12, RUSC1, POLR3E, TYRO3, ZCRB1, SRF, NFS1, FANCM,
MYO1H, FANCC, SPOCD1, BAP1, PDCD7, HS6ST1, ADO, WASF2, ANP32E, COXFA4L2, PPOX, ERCC2, MAPT, DCTN1, NCF1, PDIA3, RPL41, RRP15, G6PD, LIN28B, SDHA, KRTCAP2, PDE4DIP, RBM14, EIF5AL1,
PA2G4, UTP25, SRSF6, PCM1, TRIM46, TOMM40, RAB1B, PFDN5, COX20, PSMD1, TROAP, AHCY, HJURP, TRAF2, TAF11, NFU1, SPRTN, ZW10, NAF1, SNRPE, PIERCE1, LRCH2, SETD2, GTF2F1, KLF16,
C19orf53, EXTL1, CIT, DNAJA4, WDR70, RDH5, PGS1, RARS1, UPF3A, NDUFA2, ABCB7, DDX47, WDHD1, U2AF2, MEMO1, TOE1, MRPL9, SSNA1, NOM1, MRPL46, RAC1, MRPS7, SLC34A3, ACVRL1, NMT1,
MAP2K7, POLR1D, THOC5, MIMS1, PGD, RAB13, CENPL, RNF4, MSTO1, HSP90B1, NOPCHAP1, NCKAP1, NIT1, SSR4, POFUT4, KAT8, PMVK, TIPIN, INPP5E, YKT6, HSPB7, SMC2, TAF12, VPS25, DDX42,
INTS5, RPL27, ATP6V1E1, RSAD1, NDUFB5, TOR1AIP1, KCNC4, SCFD1, MRPL40, RHBG, ACKR5, TMEM151A, AATF, CMTR1, ILK, NT5C1A, NPL, ZNHIT6, TIMM50, PITRM1, SHE, DDX24, TOR4A, GBF1, ARIH2OS,
GMPS, SNAPC2, VMA22, DPP7, SYF2, CSTF3, IPO11, MRPL18, PTP4A2, MLF2, DPH5, BEST4, RIOK3, DCTN3, SASS6, MED27, U2SURP, PPM1H, ZFC3H1, TTI1, REV3L, CAPZB, MCM3, CRAMP1, MRPS12,
UBAP2L, MRPL55, GEMIN4, PRR25, PPIL2, RBM15, ATRIP, PKM, CD8B, CHMP1A, GPATCH1, CCDC88B, USP5, ABCC6, CHTF18, P2RX2, SLC25A26, INO80B, COX17, RHEB, SMG6, MON1A, SYT15, GLTP, VIRMA,
PFAS, NAPA, MYBBP1A, MED13L, EIF3H, GLS2, SINHCAF, LRRC41, FLYWCH1, GTF3C4, BIRC6, GALE, KREMEN2, FIP1L1, NKAPD1, ARMC7, WNT1, C12orf57, MAGOH, C1orf56, SMG1, PDE12, THOC6, RPP40, MBTD1,
RIC8A, FBXO41, TM2D3, QRICH1, COPE, NDUFAB1, CAMSAP1, MMP17, ADAMTSL4-AS1, PRKRIP1, DYNLT1, UBL5, POT1, ZC3H3, VPS37A, KCNH3, LETM1, NDUFA6, OPRD1, MEAF6, HCN3, OTUD4, NUP54, KIF14, PSMC4,
ERAL1, CLASRP, RRP7A, ZBTB2, BUB1, PRDX4, NFE2, RPIA, SNRNP70, SRSF2, IMMT, RPAP2, ADSL, RNASEH2C, KIAA1143, PRDX1, IKBKG, TTI2, PLCE1, INTS3, HIGD2A, GFM2, NAT10, INTS14, EXD3,
CLK2, RBMS2, PTGDS, RHBDF1, SAP130, MINDY1, TAF2, NSL1, EIF5, MTX1, NDE1, NELFE, RPS4X, DENND10, TOMM20L, DDX53, SLAMF9, XRCC3, GON4L, TMEM53, UMPS, ADAM15, PDXDC1, CEP57, HROB,
RAP1B, BRIX1, SPATA31J1, NDUFAF8, PMF1, SURF6, NDUFV2, POLA1, SDHB, HAUS2, MRPS28, C10orf71, FANCL, RAB11FIP3, MRPL43, VMA21, FXYD6, CZIB, CATSPER1, IPO5, LIMS1, GRWD1, DNAJC8, TMA16, POLE3,
FAM120A, ACVR1B, AGPAT2, SLC35B2, MEIOB, EMC7, PZP, CHMP6, DNTTIP1, UPK3BL1, NDUFB11, ZNF595, TRAPPC11, RIMKLB, MSMB, CFAP251, TCOF1, SREK1IP1, TPSG1, NDUFS1, LTB4R2, GTF3C2, FRAT1, PTPRF, PNRC2,
PYCR2, BTK, WASHC2A, BRF2, MRM3, ETV7, PABPC1, MRPS26, UBE2J2, CIMIP2A, LYPLA2, TEPSIN, SSR2, VHL, DCPS, PNPLA7, COQ10A, CIP2A, RPN2, COPZ1, TRAF7, YARS2, TAF8, COX6B1, DCAF15,
AMIGO2, LSM5, ALG14, CACNA1B, NDUFC1, TAF1C, GRB2, SNRPF, TTC24, LIAS, RWDD4, ASH2L, HGS, TAF1B, PTDSS1, TUBA1C, RTF2, ESCO2, INTS1, ENTPD2, KMT5B, SCNM1, DNA2, OXLD1, C10orf105,
PFKM, DNAJC19, PAXIP1, RYR2, MTHFD1, MRPL4, PDCD2, ATM, ZSWIM8, ANKRD17, METTL17, PABPC4, SKP1, WDR62, TSACC, FAM163B, CATSPERZ, CENPK, CELA1, ADAMTSL4, MED6, MCAT, KPNA4, STUB1, WDR83,
USE1, MYBL2, SART1, PPWD1, FAM149B1, DNAJB6, CRNKL1, DPH7, PDZD7, RNASEH1, SENP6, FBXL16, NDUFA1, STT3A, UQCRB, RANBP9, COA5, MRPL36, POMT1, FBXW11, KNL1, ACO2, NGRN, COL5A1, DXO,
STAT6, PAK1IP1, MTIF3, SLC38A10, PPIH, SARS2, PAGR1, CCDC17, BAZ1B, ADM5, RXRA, CDC26, SLC25A48, TMEM242, MAPK8IP3, JUN, UQCRC2, FAM89B, AVIL, ANLN, MIB1, RPRD1B, TRA2A, ZC3H10, NUP42,
RIF1, TAF9B, PDSS2, MED7, ESPN, CBLL1, POLR2I, SLC32A1, PIGM, FBXL12, UQCRQ, MCRS1, BSDC1, COQ6, PPAT, TXNL4B, HORMAD1, EIF4EBP2, DDX28, SSH3, MAD2L1BP, UBE2L3, C1QTNF8, STIP1, IQCH,
EXOC5, GOSR2, AHSA2P, HPD, MAP3K11, ASPSCR1, HSPB9, CASC3, ARGLU1, DNAJB1, RPE, TOR3A, MUS81, UTP18, MBD6, UBE2H

Screen: Cell-essential genes in an NF2 KO mutant background in HEK293-A, Mutation: NF2 (ETG4771) KO
Authors screened for genes essential in an NF2 knock-out HEK293A cell line
Cells: HEK293-A (Embryonic Kidney Cell Line)
Setup: Timecourse, 21 Days, Mutation: NF2 (ETG4771) KO
Phenotype: cell proliferation
